Microglia (Type 1) Gene Module From Mouse Brain PMID20616000
Homo sapiens, Enrichr library HDSigDB Human 2021

Study: PMID:20616000
Set type: gene signatures collected for Huntington's disease research
Resource: https://www.hdinhd.org/

Genes (77):
AHI1 AMY1A AMY1B AMY1C AMY2A AMY2B APOD AVP B2M BBLN BLCAP CALB2 CALCR CCK CD63 CMBL CORT DKK3 EDEM1 EFNB3 EPB41L4B EPOP FHL1 GAA GPX3
GSTP1 HAP1 HRK IFI27 IFI27L1 IFI27L2 IFITM1 IFITM2 IFITM3 IGFBP6 IL4R ITGB2 KCNA5 LYZ MAGEL2 MAPK3 MARCKSL1 MCFD2 MESD MGP MYH7 NEUROD6 NNAT NPAS2 NPTX1
NUDT19 PATJ PCBD1 PNCK PPP2CB PRKCD PTCH1 RBP4 RESP18 RGS10 S100A4 SLC12A7 SLC27A2 SMOC1 SPP1 SYTL4 TFPT TMEM176A TMEM176B TNFSF12 TNFSF12-TNFSF13 TRHR TRO VIP VKORC1
WDR6 ZFHX3
